Chlorhexidine (diacetate)_A-172
Homo sapiens, Harmonizome dataset Tahoe Therapeutics Tahoe 100M Perturbation Atlas

Chlorhexidine (diacetate) perturbation in A-172 cell line (Tahoe Therapeutics)

Set type: drug perturbation
Association: gene-drug perturbation associations by differential expression of gene following drug perturbation
Measurement: gene expression by RNA-seq

Increased expression (100):
- DCBLD2 (discoidin, CUB and LCCL domain containing 2)
- SPARC (secreted protein acidic and cysteine rich)
- SERPINE1 (serpin family E member 1)
- AKAP12 (A-kinase anchoring protein 12)
- PODXL (podocalyxin like)
- FLNB (filamin B)
- KCNMA1 (potassium calcium-activated channel subfamily M alpha 1)
- PLAT (plasminogen activator, tissue type)
- CD44 (CD44 molecule (IN blood group))
- DST (dystonin)
- MYH9 (myosin heavy chain 9)
- FBN1 (fibrillin 1)
- KLF7 (KLF transcription factor 7)
- SPTBN1 (spectrin beta, non-erythrocytic 1)
- AKT3 (AKT serine/threonine kinase 3)
- NAV1 (neuron navigator 1)
- SEPTIN9 (septin 9)
- ATP13A3 (ATPase 13A3)
- COL5A2 (collagen type V alpha 2 chain)
- TRIO (trio Rho guanine nucleotide exchange factor)
- LOXL2 (lysyl oxidase like 2)
- HSP90AB1 (heat shock protein 90 alpha family class B member 1)
- TPM3 (tropomyosin 3)
- GLIS3 (GLIS family zinc finger 3)
- IGFN1 (immunoglobulin like and fibronectin type III domain containing 1)
- LAMC1 (laminin subunit gamma 1)
- NHS (NHS actin remodeling regulator)
- COL3A1 (collagen type III alpha 1 chain)
- HIVEP3 (HIVEP zinc finger 3)
- CALR (calreticulin)
- PSD3 (pleckstrin and Sec7 domain containing 3)
- SP3 (Sp3 transcription factor)
- SOD2 (superoxide dismutase 2)
- NDRG1 (N-myc downstream regulated 1)
- LOX (lysyl oxidase)
- WWTR1 (WW domain containing transcription regulator 1)
- VEGFC (vascular endothelial growth factor C)
- AFDN (afadin, adherens junction formation factor)
- NAV2 (neuron navigator 2)
- AUTS2 (activator of transcription and developmental regulator AUTS2)
- ANKRD36 (ankyrin repeat domain 36)
- SPTAN1 (spectrin alpha, non-erythrocytic 1)
- SVIL (supervillin)
- PALM2AKAP2 (PALM2 and AKAP2 fusion)
- ELL2 (elongation factor for RNA polymerase II 2)
- COL8A1 (collagen type VIII alpha 1 chain)
- ZNF148 (zinc finger protein 148)
- YEATS2 (YEATS domain containing 2)
- APP (amyloid beta precursor protein)
- FNDC3B (fibronectin type III domain containing 3B)
- SRRM2 (serine/arginine repetitive matrix 2)
- RUNX1 (RUNX family transcription factor 1)
- NCOR2 (nuclear receptor corepressor 2)
- TNIP1 (TNFAIP3 interacting protein 1)
- PDIA6 (protein disulfide isomerase family A member 6)
- DPYSL3 (dihydropyrimidinase like 3)
- C1D (C1D nuclear receptor corepressor)
- PPFIBP1 (PPFIB scaffold protein 1)
- NFE2L1 (NFE2 like bZIP transcription factor 1)
- HNRNPA2B1 (heterogeneous nuclear ribonucleoprotein A2/B1)
- CEP170 (centrosomal protein 170)
- MSN (moesin)
- TANC2 (tetratricopeptide repeat, ankyrin repeat and coiled-coil containing 2)
- CRIM1 (cysteine rich transmembrane BMP regulator 1)
- YWHAQ (tyrosine 3-monooxygenase/tryptophan 5-monooxygenase activation protein theta)
- BCL2L1 (BCL2 like 1)
- PLEC (plectin)
- ABTB3 (ankyrin repeat and BTB domain containing 3)
- ERRFI1 (ERBB receptor feedback inhibitor 1)
- UAP1 (UDP-N-acetylglucosamine pyrophosphorylase 1)
- CD59 (CD59 molecule (CD59 blood group))
- EHBP1 (EH domain binding protein 1)
- ARRDC3 (arrestin domain containing 3)
- SLC22A23 (solute carrier family 22 member 23)
- RIPK1 (receptor interacting serine/threonine kinase 1)
- COL7A1 (collagen type VII alpha 1 chain)
- SET (SET nuclear proto-oncogene)
- RAI14 (retinoic acid induced 14)
- GLS2 (glutaminase 2)
- TOP2A (DNA topoisomerase II alpha)
- DOCK5 (dedicator of cytokinesis 5)
- LPP (LIM domain containing preferred translocation partner in lipoma)
- SLC6A6 (solute carrier family 6 member 6)
- PTPN12 (protein tyrosine phosphatase non-receptor type 12)
- EIF4G1 (eukaryotic translation initiation factor 4 gamma 1)
- ABCA1 (ATP binding cassette subfamily A member 1)
- CDC42BPA (CDC42 binding protein kinase alpha)
- ITGA2 (integrin subunit alpha 2)
- SBF2 (SET binding factor 2)
- STAT1 (signal transducer and activator of transcription 1)
- FAM219A (family with sequence similarity 219 member A)
- MKI67 (marker of proliferation Ki-67)
- APBB2 (amyloid beta precursor protein binding family B member 2)
- MTR (5-methyltetrahydrofolate-homocysteine methyltransferase)
- DENND5A (DENN domain containing 5A)
- ZEB1 (zinc finger E-box binding homeobox 1)
- MTSS1 (MTSS I-BAR domain containing 1)
- DIP2C (DIP2 acetate--CoA ligase C (putative))
- ARL15 (ARF like GTPase 15)
- SFTPA2 (surfactant protein A2)

Decreased expression (100):
GAPDH HSPA5 VIM AHNAK ABI3BP CDH13 FN1 S100A10 HSP90B1 MARCKS IGFBP3 IFIT2 PTMA IFIT3 TPT1 SCD IRF2BP2 TMSB10 SQSTM1 SLC39A11 CAVIN1 SAMD9 CANX HSPB1 IFIH1
ZC3HAV1 FTL CCND1 SLC38A1 ACTG1 RSAD2 RPS24 IFITM3 RPS6KA2 S100A6 SP100 RHOBTB3 RIGI SORBS2 PKM VDAC1 TUBB LMNA RRBP1 IARS1 GNAS INTS6 FNDC3A FSTL1 SEMA5A
LOC112694756 IL7R ZFP36L1 RPL28 ABL2 UBC HDLBP GBE1 SLC25A36 CD99 HS3ST3A1 P4HA2 MAP1B RPS15 ARF1 CSTB LRRC17 COPB1 PARP14 ANXA2 RPLP1 VTI1A GNB4 PPIB STAU1
WARS1 FBXO11 FLT1 LY6E RPS5 LGALS1 HLA-B RPL32 SEPTIN2 CHCHD2 TMEM263 MYOF COL1A1 RND3 RPS6 NFE2L2 TAGLN2 IER3 TPM4 GLG1 TMSB4X CDC42EP3 H3-3B EIF1 BTG1
